# Massive Reshaping Lamina Oncogene GSE75643 4

Organism: Homo sapiens
Source: Enrichr library RNAseq Automatic GEO Signatures Human
Set type: genes differentially expressed between conditions of a GEO RNA-seq study

Up-regulated or higher (250):
MYCBP2, HSPA4L, PIK3R1, ANKMY2, NBPF14, ERAP2, MYH15, ASAH1, PCDHGB4, PAM, CBX8, ZNF585A, DTX3L, SOCS2, SNX18, APH1B, RTL5, PDK1, PTPN13, MAMDC2, PEG10, PFKFB4, UNC13A, SWT1, OSBPL1A,
NBEA, MYO6, PPP1R3B, DYNC2I1, SLC40A1, ZNF564, AK4, PTPRK, TET1, GALNT7, GBE1, AC090094.1, SLC12A2, EEF1A2, TRHDE, CPA6, TSC1, SF3B1, RUFY3, SCN8A, G0S2, HMGCS1, NEK9, CD46, MFSD6,
ME1, CA9, UBR5, TRIM14, BPTF, KAT6B, RGL1, PDCD4, MAP1B, SHROOM3, TLR3, EDA2R, KMT2C, ZMAT3, ERO1A, RP13-582O9.6, RHOQ, SNTA1, RNF152, OPRL1, LRRC37A4P, HNRNPH2, SLITRK1, PALM, ZNF550,
FILIP1L, PAG1, CEP250, CHST15, MEF2C, FBXO38, NR3C2, SATB1, PPARA, ZFP90, TMEM144, AFF1, TCP11L2, INSIG2, GRIN2A, GFRA1, AL022397.1, PPFIA4, BMP2K, CLEC14A, HMGCR, ZNF160, TGFBR3, IDH1, TCAF2,
IFIT2, PDE5A, LRRN1, ARLN, CYFIP2, ZNF585B, KMT2E, PARP9, HDAC9, RAB9B, NYNRIN, ATG2B, SGCD, OSBPL9, NBPF10, FRY, PLD1, KCNE4, CILK1, C1QTNF5, LRP6, TMEM38A, ACACA, CCDC191, KIDINS220,
RP3-403A15.5, MEIS2, FZD4, IDI1, PCDHB13, PYGL, ZFHX4, ANXA4, GPR146, INKA2, CD109, ACAN, IFI44, TXNIP, PCYOX1, YPEL2, SPATA18, ARFGEF1, HIPK2, ASAP1, CCNG1, TNS3, APLP2, SNX2, MEIS1,
GPR153, PCDHB8, MLLT3, FMN1, TP53BP1, BLTP1, GPR155, OSBPL3, PCDHGA4, ZNF462, DHRS2, NBPF19, CYP1A1, ALDOC, HELZ, DDR2, RFX7, ADD3, SDCBP, DCC, BNIP3L, WHAMMP3, PCDHGB3, KDM3A, RAB8B,
MTCL3, FDXR, ZNF563, RAB20, C7orf25, TENT5C, FAT4, USP24, CDKN1A, CLCN6, F2R, ADAM10, PPP1R3C, IFITM1, NFIL3, SLC15A3, CMBL, ZNF470, HSPB6, PARP14, RGS5, ACADSB, SESN1, BTG2, ZNF442,
UTRN, NFE2L3, PRICKLE2, NOTCH2NLA, ITGA4, SYTL2, BHLHE41, COL4A4, KCNMB4, TTN, ZNF106, ZC3H6, CAVIN2, KMT2A, NCAM2, FAM162A, CD47, RP11-61L23.2, PFKFB2, ZNF608, EIF4A2, ITGB1P1, MDM2, RUNX2, INA,
MAF, ZFP14, GALNT5, SMN1, BIRC6, EGLN1, TRIM22, SYNE2, PATJ, AFF3, BNIP3, AC011330.5, TNRC6A, PTCHD4, NF1, CERT1, RRM2B, HNRNPA1L2, IFIT3, PEX5L, ARHGAP21, APLP1, SCN2A, NEFH, MPDZ

Down-regulated or lower (250):
ADAM12, AEBP1, AGRN, AIMP2, ALDH16A1, ALPL, AMOTL2, APCDD1L, AREG, ASB1, ASS1, AUNIP, AURKA, BACE2, BAMBI, BCL2A1, BDKRB1, BMP1, BRI3BP, C1QTNF2, C3, CALB2, CBX6, CCDC86, CCN2,
CD44, CD9, CDC25A, CDC45, CDCA4, CDCA5, CDCP1, CEP85, CGAS, CHAF1A, CHAF1B, CLCF1, CMC2, COL15A1, COL18A1, COL4A1, COL4A2, COL4A5, COL5A3, COL6A1, COL6A2, COL7A1, CSRP1, CTSZ, CXCL1,
CXCL3, CXCL8, CYP27C1, DCLRE1B, DDX11, DGAT2, DGCR8, DLX1, DNAJB11, DNAJC1, DNER, DUS3L, DUSP1, ELFN2, EMC10, EMP1, ETV4, F3, FABP5P7, FANCC, FBLN2, FEN1, FHOD1, FIBIN, FKBP4,
FMOD, FOXE1, FST, GAL, GALNT16, GART, GEMIN4, GGT5, GINS1, GINS2, GINS3, GNPNAT1, GRWD1, H2AX, HAS1, HASPIN, HBEGF, HDAC4, HJURP, HMGA1P1, HNRNPAB, HPCAL1, ICMT, ID1, ID3,
ID4, IER2, IER3, IGFBP7, IGSF8, IHO1, IL11, IL6, IMPA2, ITPRIP, JAG1, JPT2, JUP, KCTD15, KLF13, KLHL29, LAMA1, LAMC2, LIF, LOXL4, LY6K, LYN, MAD1L1, MAFF, MAFK,
MARCHF3, MCAM, MCM4, MFSD2A, MGLL, MICOS10-NBL1, MLLT11, MLPH, MMP2, MOK, MPP4, MRPL15, MRTO4, MYADM, MYH9, NCAPH, NECTIN1, NEIL3, NES, NKX3-1, NMNAT2, NOP56, NPDC1, NR2C2AP, ODC1,
ORC6, PAFAH2, PCDHGB5, PDE10A, PENK, PIK3CD, PIM3, PINX1, PKMYT1, PLAT, PLAU, PLAUR, PLP2, PNP, POGLUT2, POLA2, POLE, POLE3, POLR1G, POLR2D, PRPF4, PSME3, PTBP1, PTGFRN, RAB5IF,
RAD51, RAP1GAP2, RCN3, RFC2, RFWD3, RHEB, RIOX1, RNASEH2B, RP11-404P21.8, RP13-444K19.1, RPA2, RPL39L, RRM2, S100A16, SACK1G, SCHIP1, SELENOS, SERPINA1, SERPINB8, SERPINE2, SGK1, SHB, SKA1, SLC16A2, SLC17A9,
SLC22A4, SLC29A1, SLC35D4, SLC35F2, SLC38A5, SLC39A14, SLC7A1, SMN2, SMOC1, SNED1, SNRNP70, SNX9, SPHK1, SPON2, SPRY4, SRGN, ST3GAL1, STC1, STEAP1B, STK32B, STX1A, TAGLN3, TALDO1, TEDC1, TFAP2A,
TFPI2, TGFB1, TGIF1, TIMP1, TIMP3, TLNRD1, TMEM132A, TMEM164, TMEM59L, TNC, TNFRSF21, TONSL, TOR4A, TRIM58, TUSC1, UBE2C, UBE2SP1, UBE2T, UCK2, UCN2, UTP14A, VASP, WNT7B, WRAP53, YRDC

Study: GSE75643
